Organism: Homo sapiens
Source: DSigDB
Evidence: expression signature from Connectivity Map microarrays

Up in HL60 cells (1):
- PTGER3 (prostaglandin E receptor 3)

Down in MCF7 cells (2):
- GINS4 (GINS complex subunit 4)
- EIF5A (eukaryotic translation initiation factor 5A)

Down in PC3 cells (106):
- ADAMTSL3 (ADAMTS like 3)
- AGA (aspartylglucosaminidase)
- ANKRD12 (ankyrin repeat domain 12)
- ANOS1 (anosmin 1)
- ATAD2B (ATPase family AAA domain containing 2B)
- BEX1 (brain expressed X-linked 1)
- BLVRA (biliverdin reductase A)
- BTN2A2 (butyrophilin subfamily 2 member A2)
- C10orf88 (chromosome 10 open reading frame 88)
- CDK17 (cyclin dependent kinase 17)
- COG5 (component of oligomeric golgi complex 5)
- COL4A6 (collagen type IV alpha 6 chain)
- CPD (carboxypeptidase D)
- CTPS2 (CTP synthase 2)
- CTSB (cathepsin B)
- DCTN5 (dynactin subunit 5)
- DIDO1 (death inducer-obliterator 1)
- DIP2C (DIP2 acetate--CoA ligase C (putative))
- DMAC2L (distal membrane arm assembly component 2 like)
- DNAJB2 (DnaJ heat shock protein family (Hsp40) member B2)
- DPY19L2P2 (DPY19L2 pseudogene 2)
- EEF1D (eukaryotic translation elongation factor 1 delta)
- EGF (epidermal growth factor)
- ELOVL6 (ELOVL fatty acid elongase 6)
- ENO1 (enolase 1)
- ENPP4 (ectonucleotide pyrophosphatase/phosphodiesterase 4)
- EOGT (EGF domain specific O-linked N-acetylglucosamine transferase)
- EPS15L1 (epidermal growth factor receptor pathway substrate 15 like 1)
- ERAP1 (endoplasmic reticulum aminopeptidase 1)
- ETNK1 (ethanolamine kinase 1)
- FNIP1 (folliculin interacting protein 1)
- FUT4 (fucosyltransferase 4)
- FZD3 (frizzled class receptor 3)
- GIGYF2 (GRB10 interacting GYF protein 2)
- GJA9-MYCBP (GJA9-MYCBP readthrough)
- GUF1 (GTP binding elongation factor GUF1)
- H3C10 (H3 clustered histone 10)
- HECA (HECA ribonucleoprotein granule regulator)
- HNRNPA0 (heterogeneous nuclear ribonucleoprotein A0)
- IL33R (interleukin 33 receptor)
- INTS7 (integrator complex subunit 7)
- IRF6 (interferon regulatory factor 6)
- ISL1 (ISL LIM homeobox 1)
- ITPR2 (inositol 1,4,5-trisphosphate receptor type 2)
- KDM7A (lysine demethylase 7A)
- KIAA0485
- KIF13B (kinesin family member 13B)
- LIMK2 (LIM domain kinase 2)
- LSM5 (LSM5 homolog, U6 small nuclear RNA and mRNA degradation associated)
- MBD5 (methyl-CpG binding domain protein 5)
- MEF2A (myocyte enhancer factor 2A)
- MID1 (midline 1)
- MLLT10 (MLLT10 histone lysine methyltransferase DOT1L cofactor)
- MORC2 (MORC family CW-type zinc finger 2)
- MPPE1 (metallophosphoesterase 1)
- MRPS18A (mitochondrial ribosomal protein S18A)
- MTCL2 (microtubule crosslinking factor 2)
- MTMR9 (myotubularin related protein 9)
- MYCBP (MYC binding protein)
- NCBP3 (nuclear cap binding subunit 3)
- NIPBL (NIPBL cohesin loading factor)
- NPR3 (natriuretic peptide receptor 3)
- NUCKS1 (nuclear casein kinase and cyclin dependent kinase substrate 1)
- NXT2 (nuclear transport factor 2 like export factor 2)
- OSGIN2 (oxidative stress induced growth inhibitor family member 2)
- PASK (PAS domain containing serine/threonine kinase)
- PGK1 (phosphoglycerate kinase 1)
- PHACTR2 (phosphatase and actin regulator 2)
- PICALM (phosphatidylinositol binding clathrin assembly protein)
- PPP3R1 (protein phosphatase 3 regulatory subunit B, alpha)
- PTER (phosphotriesterase related)
- RAB2A (RAB2A, member RAS oncogene family)
- RAPGEF6 (Rap guanine nucleotide exchange factor 6)
- RC3H2 (ring finger and CCCH-type domains 2)
- RGL1 (ral guanine nucleotide dissociation stimulator like 1)
- RNASEH2B (ribonuclease H2 subunit B)
- RP2 (RP2 activator of ARL3 GTPase)
- RPL31 (ribosomal protein L31)
- SATB2 (SATB homeobox 2)
- SCAMP1 (secretory carrier membrane protein 1)
- SGPP1 (sphingosine-1-phosphate phosphatase 1)
- SIDT2 (SID1 transmembrane family member 2)
- SLC11A2 (solute carrier family 11 member 2)
- SLC25A14 (solute carrier family 25 member 14)
- SOCS5 (suppressor of cytokine signaling 5)
- SP110 (SP110 nuclear body protein)
- SRRM2 (serine/arginine repetitive matrix 2)
- SSX2IP (SSX family member 2 interacting protein)
- TCF3 (transcription factor 3)
- TOGARAM1 (TOG array regulator of axonemal microtubules 1)
- TRIM66 (tripartite motif containing 66)
- TRMO (tRNA methyltransferase O)
- TWF1 (twinfilin actin binding protein 1)
- UBXN7 (UBX domain protein 7)
- UTP18 (UTP18 small subunit processome component)
- VCAN (versican)
- VDAC3 (voltage dependent anion channel 3)
- VPS13A (vacuolar protein sorting 13 homolog A)
- YLPM1 (YLP motif containing 1)
- ZBTB24 (zinc finger and BTB domain containing 24)
- ZNF112 (zinc finger protein 112)
- ZNF184 (zinc finger protein 184)
- ZNF200 (zinc finger protein 200)
- ZNF211 (zinc finger protein 211)
- ZNF264 (zinc finger protein 264)
- ZNF804A (zinc finger protein 804A)

Up in PC3 cells (112):
ABO, ARHGDIA, ATF5, ATRNL1, AZGP1, BFSP1, BTF3P11, CA4, CALR, CCL5, CD6, CD79B, CEACAM7, CFTR, CNOT3, CR1, CSHL1, DLX4, DMP1, DNPH1, DSPP, DUX3, DUX4, DUX4L2, DUX4L3,
DUX4L4, DUX4L5, DUX4L6, DUX4L7, DUX4L8, EBF2, ENPEP, EPHB1, FGFR2, FLT3LG, GRAP2, GRM8, GUCA2A, HCN2, HMGA1, HMGB1P17, HOXB3, HOXB8, HPR, IL1RN, KCND3, KCNQ1OT1, KMT2D, KRT8P17, KYNU,
LILRB2, LILRB4, LOC100996724, LOC100996761, LOC653513, MAGI2, MAP1A, MFAP5, MLLT10P1, MSMB, MUC5B, MYH4, NCR1, NECTIN1, PBRM1, PBX2, PDE3B, PDE4DIP, PHLDA1, PPDPF, PPP1R3A, PRB1, PSMD5, PTGER3, PTPRC,
PTPRJ, RBBP4P4, RBPMS, SERINC2, SLC35E3, SORBS3, SPATA1, SPATA31A1, SPATA31A3, SPATA31A5, SPATA31A6, SPATA31A7, SPON1, SSX1, ST8SIA3, SUPT20H, TFAP2A, TIMM17A, TJP3, TLN1, TNNC1, TNP2, TPSD1, TRO, TSPY1,
TSPY10, TSPY3, TSPY4, TSPY8, TSR3, XCL1, YWHAE, ZC3H7B, ZNF155, ZNF407, ZNF81, ZPR1P1

Compound: buflomedil
